LJP006 BT20 3H-HG-6-64-01-10
Homo sapiens, Enrichr library LINCS L1000 Chem Pert

Set type: genes differentially expressed after treatment with a drug or compound
Resource: https://clue.io/

Up-regulated or higher (10):
ITM2A, IDH2, NID2, TSC22D3, SYNJ2, WT1, COL9A2, PNMA8A, VEGFA, CHI3L1

Down-regulated or lower (21):
- KRT6B (keratin 6B)
- FABP7 (fatty acid binding protein 7)
- AKAP12 (A-kinase anchoring protein 12)
- RBM34 (RNA binding motif protein 34)
- LTF (lactotransferrin)
- CD24 (CD24 molecule)
- SERPINB1 (serpin family B member 1)
- CD320 (CD320 molecule)
- EMP1 (epithelial membrane protein 1)
- NRN1 (neuritin 1)
- CD44 (CD44 molecule (IN blood group))
- CCN1 (cellular communication network factor 1)
- EGR1 (early growth response 1)
- JUN (Jun proto-oncogene, AP-1 transcription factor subunit)
- VAMP8 (vesicle associated membrane protein 8)
- MALL (mal, T cell differentiation protein like)
- LRRFIP1 (LRR binding FLII interacting protein 1)
- PERP (p53 apoptosis effector related to PMP22)
- CLIC3 (CLIC family member 3)
- FOSB (FosB proto-oncogene, AP-1 transcription factor subunit)
- ZFP36 (ZFP36 zinc finger CCCH-type)
